# SERPINB5

Organism: Homo sapiens
Source: Harmonizome dataset LINCS L1000 CMAP CRISPR Knockout Consensus Signatures
Set type: gene perturbation
Association: gene-gene associations by differential expression of gene A following perturbation of gene B
Measurement: gene expression by L1000 assay

serpin peptidase inhibitor, clade B (ovalbumin), member 5.  (NCBI Entrez Gene Database, 5268)

Increased expression (250):
CA2, IFI27, AQP3, MX1, KLF6, HEATR1, ATF3, PTK2, MBD1, MTUS1, INSR, CXCL14, CLIC5, TPBG, TENT5A, ADGRG2, ARHGEF12, CYP4B1, RGCC, DDX21, PELI1, CADM1, MKNK2, ACKR3, CCN2,
PAPSS2, FABP4, ISG15, MX2, ZNF721, PLLP, HSPA1A, NOLC1, ZNF160, SLPI, CPE, SCGB2A1, UCP2, BTG3, THBD, SGK1, TCIM, FGFR1, RBM34, DST, ABCA8, MGLL, LRRFIP1, ASAP1, SASH1,
SLC43A3, SLC12A2, BMP2, NPIPB3, MARCKS, LITAF, CFD, RGS5, VWF, FOXO1, PIP, HAUS2, SYBU, IL1R1, OASL, RAB11FIP1, IFIT3, TNFRSF10B, TFPI2, IFI44L, CD40, CRIP1, HSPA6, IGF1R, IFIT1,
PCSK5, MECOM, CDKN1A, CYB5R2, RND3, FBXW12, ASS1, CXCL8, HSPH1, HEY1, MCL1, GPM6B, PDZD2, RBMS1, EMP2, LGALS3BP, EGR2, ATP8B1, SOWAHC, NEBL, NOTCH2NLA, ETS2, PUF60, PDGFD, PFKFB3,
SLC20A1, GRK5, CXADR, ITSN1, CPM, OAS3, PRR11, HSPB8, SWAP70, ITIH5, TGFBR3, CYP2B6, LPAR1, NAT1, MPZL2, DOCK9, NR2F6, MYO1B, SLC31A2, KLF5, ACD, CFH, ABLIM1, PHIP, SGCE,
MIR22HG, GAB2, ANOS1, XIC, MCAM, GAREM1, TRIM22, GPRC5A, SARAF, ZNF611, UBE2B, TFAP2C, GUSBP3, TPD52, HOXB7, TUBB2B, MXRA5, RAPGEF5, KLF4, CHST15, ARHGEF40, CCNA2, TCP1, DENND3, TACSTD2,
IGF1, KLK10, IL6ST, B4GALT4, CEACAM5, ZMYND8, SELENOP, CTTN, COQ8A, BTG2, PNN, PALMD, FSCN1, HSP90AA1, LAMP3, CD55, CAV2, CHEK2, AUTS2, ELF1, RET, SLCO3A1, C3, EEF1A2, CARMIL1,
HNRNPA1, PLXNA1, RRAD, NDE1, CARD10, KMT2A, EIF6, SP110, RBM26, USP9X, FOSB, CDIPT, OPHN1, ADIRF, BCAS1, XRCC5, FABP5, TMEM100, MATN2, NEDD9, DAXX, DEFB1, GLT8D2, ZNF395, PSMA7,
LAMA2, TAOK1, DNAJA1, AZIN1, PDCD4, RREB1, DNAJB6, MMP19, TNNC1, SPRR3, ABCG2, G0S2, MSLN, SEC14L1, NFKBIA, NR4A2, HOXB6, PLEKHM1, FDX1, CLCA4, UBR5, SEPTIN10, TAF1D, TRIM29, L1CAM,
EPHA2, F2RL1, DIP2A, CAV1, MPDZ, ANO1, ADH1B, LPP, SLC38A2, MEN1, TWIST1, LCP1, POLR1B, VPS28, PPFIBP2, DAPP1, NID1, RNASET2, IST1, ISG20, IL6, OAS1, TMBIM6, NUCLEOLIN, DHRS2

Decreased expression (248):
PCP4, POLG2, LCN2, AKR7A2, GLOD4, S100A8, TRIB2, LTF, TMEM158, CDH3, OLFM4, JCHAIN, SERPINE2, CHI3L1, TMEM38B, TMEM106B, LEF1, NPC2, RAD23B, LGR5, SCN3A, CRYL1, S100A9, CD38, SELL,
SMYD3, IGLL1, MYB, PRKCB, MAMLD1, AKR7A3, ENC1, HMGN4, PDGFC, PAGE4, ITM2A, CHST2, PPP3CB, CDC42EP3, S100A12, CD2, POLR2L, CST7, CCDC85B, BCL11B, DPM3, SATB2, RPS5, FAM216A, TSPAN5,
NUDT11, KRAS, CXCL9, VCAM1, PLAAT4, RNF43, CCDC92, IGFBP5, RNASE6, SNCA, PLBD1, SPTSSA, LDOC1, SERPINI1, RASGRP1, HBD, SLC27A5, REG1A, TPSAB1, ALDH4A1, SMURF2, MRPS16, STK26, ITGAE, SNX10,
P4HA1, F12, G6PD, CNN3, SOX9, RDH11, REG3A, DPY19L2P2, SLC25A14, HDDC2, MGP, GSTA4, FAM3C, AMDHD2, IDH2, PLPPR1, BCHE, ICAM2, LGALS2, NRGN, CD8A, PTTG1, NPY, PPFIA4, LBR,
EPHX2, CD7, VAV3, MAD2L1, MPC2, SPINK2, TNFSF4, PSMB9, KLK3, SRC, NBL1, GSAP, AK4, FAM162A, ORC5, ITGA4, LTA4H, GZMK, SLC3A1, PRR7, TCEAL1, TMEM106C, ARID4A, PDZK1IP1, RIPOR2,
CEBPA, CENPU, ANKRD27, MCM6, IL13RA2, UBE2M, CRYM, CST3, PEPD, CNN1, GNG10, TYMS, APOBEC3G, QPCT, CDC20, REG1B, SLC5A6, FCN1, NFE2, RAMP1, RPS4Y1, NKG7, STEAP1, KCNMB1, KLK2,
GGH, PPP1R3C, DBF4, TIPRL, CLDN4, CDC25B, POLB, TEX30, SLC37A4, ACAP1, CPVL, DLGAP5, FCER1G, INSIG1, FBXW2, TRAPPC3, RHOBTB1, EFHC2, GALNT1, ATP8A1, RHOB, NDUFA3, AMD1, SYNGR3, NSL1,
CD3D, DCXR, GZMB, PREB, CSGALNACT1, ZDHHC4, CDK8, WASF1, RANBP1, POP4, ALG6, KCNN2, MGAM, LSM2, DGKZ, CCL5, GTF2H4, CD48, DLEU1, FAM117A, PSRC1, PSMG2, MGAT2, APMAP, MTCH2,
TPD52L1, MCUB, PCYT2, LEPR, ITK, UQCRFS1, BCAS3, TRIM37, TSPAN6, HBQ1, ANP32E, ACE2, BTBD2, ELP5, NBAS, ENO2, EFHD2, SPCS1, ITGB3BP, MRPL12, TSPOAP1, H2AC25, HACD1, RPA3, FXYD2,
NFE2L2, ITGA2B, HDAC2, MXRA7, DPEP1, NR1H2, EPHA4, CSRP3, HDHD3, PLCB1, POLE2, CAPZA2, ATP2B4, MYCN, SEC23A, PADI4, PPA2, MZB1, BIN2, ARPC1A, GALNT3, PBXIP1, HBZ

Link: https://ncbi.nlm.nih.gov/gene/5268
